# esculin-3390

Organism: Homo sapiens
Source: Harmonizome dataset CMAP Signatures of Differentially Expressed Genes for Small Molecules
Set type: small molecule perturbation
Association: gene-small molecule associations by differential expression of gene following small molecule perturbation
Measurement: gene expression by microarray

Increased expression (97):
- ABCB9 (ATP binding cassette subfamily B member 9)
- ACSL5 (acyl-CoA synthetase long chain family member 5)
- AKAP6 (A-kinase anchoring protein 6)
- AP2A2 (adaptor related protein complex 2 subunit alpha 2)
- AP2S1 (adaptor related protein complex 2 subunit sigma 1)
- ARHGAP26 (Rho GTPase activating protein 26)
- ARHGEF17 (Rho guanine nucleotide exchange factor 17)
- BAHCC1 (BAH domain and coiled-coil containing 1)
- BAIAP3 (BAI1 associated protein 3)
- BARX2 (BARX homeobox 2)
- BCAN (brevican)
- BRF1 (BRF1 general transcription factor IIIB subunit)
- BST2 (bone marrow stromal cell antigen 2)
- CD6 (CD6 molecule)
- CEP112 (centrosomal protein 112)
- CLTB (clathrin light chain B)
- COL9A3 (collagen type IX alpha 3 chain)
- COPG2IT1 (COPG2 imprinted transcript 1)
- CRELD1 (CRELD disulfide isomerase 1)
- CTAGE1 (cutaneous T cell lymphoma-associated antigen 1)
- CTNS (cystinosin, lysosomal cystine transporter)
- DIO2 (iodothyronine deiodinase 2)
- DNAJA4 (DnaJ heat shock protein family (Hsp40) member A4)
- ELL (elongation factor for RNA polymerase II)
- ELP6 (elongator acetyltransferase complex subunit 6)
- ERO1B (endoplasmic reticulum oxidoreductase 1 beta)
- FRMD1 (FERM domain containing 1)
- FRMD4A (FERM domain containing 4A)
- FYN (FYN proto-oncogene, Src family tyrosine kinase)
- GCK (glucokinase)
- GNAT1 (G protein subunit alpha transducin 1)
- GREB1L (GREB1 like retinoic acid receptor coactivator)
- H4C3 (H4 clustered histone 3)
- HIVEP3 (HIVEP zinc finger 3)
- HOXD11 (homeobox D11)
- IL36G (interleukin 36 gamma)
- ITIH3 (inter-alpha-trypsin inhibitor heavy chain 3)
- JADE2 (jade family PHD finger 2)
- KEL (Kell metallo-endopeptidase (Kell blood group))
- KIAA0040 (KIAA0040)
- KIF25-AS1 (KIF25 antisense RNA 1)
- LCOR (ligand dependent nuclear receptor corepressor)
- LENEP (lens epithelial protein)
- LINC00216 (long independently transcribed non-coding RNA 216)
- MAS1 (MAS1 proto-oncogene, G protein-coupled receptor)
- MDFI (MyoD family inhibitor)
- MLXIPL (MLX interacting protein like)
- MNMIP1 (manchette microtubule inner protein 1)
- MOBP (myelin associated oligodendrocyte basic protein)
- MRPL41 (mitochondrial ribosomal protein L41)
- MST1 (macrophage stimulating 1)
- MUC3B (mucin 3B, cell surface associated)
- MZT2B (mitotic spindle organizing protein 2B)
- N4BP2L1 (NEDD4 binding protein 2 like 1)
- OGDHL (oxoglutarate dehydrogenase L)
- OMG (oligodendrocyte myelin glycoprotein)
- PAX5 (paired box 5)
- PBXIP1 (PBX homeobox interacting protein 1)
- PLA2G6 (phospholipase A2 group VI)
- PLAT (plasminogen activator, tissue type)
- POU2F2 (POU class 2 homeobox 2)
- PTAFR (platelet activating factor receptor)
- PTPRD (protein tyrosine phosphatase receptor type D)
- QTGAL (queuosine-tRNA galactosyltransferase)
- RGS12 (regulator of G protein signaling 12)
- RNF122 (ring finger protein 122)
- RNF17 (ring finger protein 17)
- RPL35A (ribosomal protein L35a)
- RPS4Y1 (ribosomal protein S4 Y-linked 1)
- SLC17A7 (solute carrier family 17 member 7)
- SLC66A1 (solute carrier family 66 member 1)
- SMR3B (submaxillary gland androgen regulated protein 3B)
- SNX1 (sorting nexin 1)
- SPINK1 (serine peptidase inhibitor Kazal type 1)
- SPRR1A (small proline rich protein 1A)
- SPRR1B (small proline rich protein 1B)
- SPTBN5 (spectrin beta, non-erythrocytic 5)
- SSX3 (SSX family member 3)
- STAG3 (STAG3 cohesin complex component)
- SYDE1 (synapse defective Rho GTPase activating protein 1)
- TAGLN3 (transgelin 3)
- TBXA2R (thromboxane A2 receptor)
- TGFBR2 (transforming growth factor beta receptor 2)
- TNFRSF25 (TNF receptor superfamily member 25)
- TPMT (thiopurine S-methyltransferase)
- TPSG1 (tryptase gamma 1)
- TRD (T cell receptor delta locus)
- TRIB2 (tribbles pseudokinase 2)
- TRIL (TLR4 interactor with leucine rich repeats)
- TSBP1 (testis expressed basic protein 1)
- TTC38 (tetratricopeptide repeat domain 38)
- UNC5B (unc-5 netrin receptor B)
- WNT16 (Wnt family member 16)
- XIAP (X-linked inhibitor of apoptosis)
- XYLB (xylulokinase)
- ZMAT4 (zinc finger matrin-type 4)
- ZNF646 (zinc finger protein 646)

Decreased expression (99):
- FER (FER tyrosine kinase)
- NCALD (neurocalcin delta)
- SP1 (Sp1 transcription factor)
- OR7E156P (olfactory receptor family 7 subfamily E member 156 pseudogene)
- NPM3 (nucleophosmin/nucleoplasmin 3)
- XYLT1 (xylosyltransferase 1)
- ITGA3 (integrin subunit alpha 3)
- HTR1F (5-hydroxytryptamine receptor 1F)
- CCNK (cyclin K)
- FBXL15 (F-box and leucine rich repeat protein 15)
- LSM14B (LSM family member 14B)
- NT5DC3 (5'-nucleotidase domain containing 3)
- ZNF37BP (zinc finger protein 37B, pseudogene)
- UPK2 (uroplakin 2)
- SEC14L2 (SEC14 like lipid binding 2)
- LIME1 (Lck interacting transmembrane adaptor 1)
- FSTL3 (follistatin like 3)
- SCML2 (Scm polycomb group protein like 2)
- SNX15 (sorting nexin 15)
- H2BC17 (H2B clustered histone 17)
- PHF14 (PHD finger protein 14)
- MFGE8 (milk fat globule EGF and factor V/VIII domain containing)
- PPP1R9A (protein phosphatase 1 regulatory subunit 9A)
- MST1R (macrophage stimulating 1 receptor)
- SERGEF (secretion regulating guanine nucleotide exchange factor)
- TNFRSF12A (TNF receptor superfamily member 12A)
- CALML5 (calmodulin like 5)
- ZNF227 (zinc finger protein 227)
- PLCD1 (phospholipase C delta 1)
- ADGRG2 (adhesion G protein-coupled receptor G2)
- ERCC5 (ERCC excision repair 5, endonuclease)
- HDAC11 (histone deacetylase 11)
- KDM8 (lysine demethylase 8 (putative))
- CHRNA9 (cholinergic receptor nicotinic alpha 9 subunit)
- GLDC (glycine decarboxylase)
- HYAL1 (hyaluronidase 1)
- NUDT18 (nudix hydrolase 18)
- UPP1 (uridine phosphorylase 1)
- ACADSB (acyl-CoA dehydrogenase short/branched chain)
- NEUROD4 (neuronal differentiation 4)
- HOXC8 (homeobox C8)
- ZNF552 (zinc finger protein 552)
- MBTPS2 (membrane bound transcription factor peptidase, site 2)
- FBXO2 (F-box protein 2)
- BCORL1 (BCL6 corepressor like 1)
- TESMIN (testis expressed metallothionein like protein)
- NACA2 (nascent polypeptide associated complex subunit alpha 2)
- DGAT1 (diacylglycerol O-acyltransferase 1)
- PCOTH (prostate and testis expressed opposite C1QTNF9B and MIPEP)
- FBXL7 (F-box and leucine rich repeat protein 7)
- IKZF5 (IKAROS family zinc finger 5)
- NUP62CL (nucleoporin 62 C-terminal like)
- TBKBP1 (TBK1 binding protein 1)
- HPX (hemopexin)
- DNAJB14 (DnaJ heat shock protein family (Hsp40) member B14)
- TGFB1I1 (transforming growth factor beta 1 induced transcript 1)
- ARSB (arylsulfatase B)
- TUBA3C (tubulin alpha 3c)
- PIM1 (Pim-1 proto-oncogene, serine/threonine kinase)
- PITPNM1 (phosphatidylinositol transfer protein membrane associated 1)
- NOS1AP (nitric oxide synthase 1 adaptor protein)
- KLRG1 (killer cell lectin like receptor G1)
- MRPS18C (mitochondrial ribosomal protein S18C)
- IDI2-AS1 (IDI2 antisense RNA 1)
- DIP2A (DIP2 acetate--CoA ligase A)
- IL22 (interleukin 22)
- DCAF4 (DDB1 and CUL4 associated factor 4)
- RFPL1S (RFPL1 antisense RNA 1)
- A1CF (APOBEC1 complementation factor)
- DNM3 (dynamin 3)
- ARID3B (AT-rich interaction domain 3B)
- SYT17 (synaptotagmin 17)
- SECTM1 (secreted and transmembrane 1)
- ATP6V1B1 (ATPase H+ transporting V1 subunit B1)
- FUZ (fuzzy planar cell polarity protein)
- RELB (RELB proto-oncogene, NF-kB subunit)
- TOM1 (target of myb1 membrane trafficking protein)
- CNTNAP1 (contactin associated protein 1)
- RNF126P1 (ring finger protein 126 pseudogene 1)
- SEMA7A (semaphorin 7A (JohnMiltonHagen blood group))
- TH (tyrosine hydroxylase)
- GPATCH4 (G-patch domain containing 4 (gene/pseudogene))
- AFAP1 (actin filament associated protein 1)
- C19orf73 (chromosome 19 open reading frame 73)
- H2AC13 (H2A clustered histone 13)
- OR2B6 (olfactory receptor family 2 subfamily B member 6)
- TMEM254 (transmembrane protein 254)
- CYP17A1 (cytochrome P450 family 17 subfamily A member 1)
- ODF2 (outer dense fiber of sperm tails 2)
- KDM5C (lysine demethylase 5C)
- STK16 (serine/threonine kinase 16)
- UNC93B1 (unc-93B1 regulator of TLR signaling)
- GMPR (guanosine monophosphate reductase)
- PGGHG (protein-glucosylgalactosylhydroxylysine glucosidase)
- PALM (paralemmin)
- NXPE3 (neurexophilin and PC-esterase domain family member 3)
- SLC25A21 (solute carrier family 25 member 21)
- MITF (melanocyte inducing transcription factor)
- MAGEA5P (MAGE family member A5, pseudogene)
